Organism: Homo sapiens
Source: DSigDB
Evidence: expression signature from Connectivity Map microarrays

Down in MCF7 cells (1):
- LINC00273 (long independently transcribed non-coding RNA 273)

Compound: 5186223
